# Carmofur-201 mg/kg in CMC-Rat-Bone marrow-3d

Organism: Rattus norvegicus
Source: Enrichr library DrugMatrix
Set type: genes differentially expressed in rat or human cells and tissues after a compound
Resource: https://ntp.niehs.nih.gov/drugmatrix/

Up-regulated or higher (304):
Abcb10, Dnaja2, Cdkn2c, Per1, Atp5pb, Serp1, Ybx3, LOC690109, Rab27a, Cd44, Memo1, Srsf11, Mki67, Sf3b3, Zfp638, Arhgap11a, Cpne3, Mrps30, Resf1, Id2, Rps8, Cbln2, Ptdss1, Uhrf2, Fbxl5,
Uba2, Ndufb5, Tnc, Zfp36l1, Cstb, Btf3, Ceacam1, Ldha, Lgals3bp, Tspan3, Col1a1, Rbm3, Atp5mc3, Ccna2, Vdac2, Tcp1, C17h6orf62-ps1, Ttn, Atp5f1d, Hck, Hmox1, Emc10, Zfp644, Npm1, Rbm39,
C1qb, Ly86, Ugp2, Tagln2, Mier1, Tpt1, Vdac3, Rnf130, Ddx6, Psma2, LOC120101643, Chtopl1, Wdfy1, Ctsz, Ywhah, Nme2, Rpl10, C1qc, Arf4, Hp1bp3, Tpm2, Rad23b, Rnf7, Npy, Eif2s2,
Pon2, Bcas2, Rps10, Cd14, Wdr1, Dstn, Myh9, Mrps35, Pias1, Vmp1, Col6a3, Vim, Rraga, Rps20, Snx2, Pcolce, Acta2, Canx, Ccni, Selenof, Ldhal1, Maf, Chchd3, Ifngr1, Ddx21,
Akap12, Psme4, Ptprc, Zc3h15-ps3, Cul3, Rrm1, Wbp2, Bms1, Sdcbp, Psma6, Cd63, Rps11, Atp5f1a, Srrm2, Ctss, Oxsr1, Ankrd13c, Mtch2, Uba3, LOC100910973, Tceal8, Lrpprc, Esd, Sparc, Fcnb,
Lyz2, Rpsa, Hnrnpf, Nipsnap3a, Nptn, Ccng1, Ppp3ca, Baz1a, Stard7, Rbpms2, Ran, Lgals3, Cdc50a, Fkbp5, Cxcl12, Bcap31, Usp14, Calm2, Snx3, Eif2s1, Gja1, Pnpla2, Ostf1, Anp32e, Nek9,
Sqor, Acp5, Atp6ap2, Cox5a, Mrfap1, Tsc22d4, Immt, Btbd1, Tfrc, Prkd3, Tsc22d3, Ccz1, Tmem14c, Stt3b, Ei24, LOC366772, Alox5ap, Minpp1, Snx5, Cltc, Alas2, Gspt1, Hspa5, Cert1, Secisbp2l,
Tpm4, Ttyh3, Ctla2a, Cavin2, Pnp, Wipf1, Pgam1, Rpl23, Psma1, Hp, Zfp36l2, Anxa1, Gbe1, RGD1561181, HIAT1, Adgre5, Skap2, Cdc42, Il16, Mdh2, Smap2, Txnip, Glul, Ermp1, Degs1,
Snw1, Cd47, Txn1, Arl8b, Psma5, Rere, Ccl6, Cblb, Ubl3, RGD1563521, Msl1, H1f0, Hprt1, Prps1, Spp1, Actr10, Fgl2, Vcam1, Rab5if, Nudt21, Ranbp9, Psma4, Cggbp1, Fth1, Xpo1,
Tnfsf13, Copb2, Net1, Ptpn11, Atp2b1, Jchain, Atp6v1a, Pttg1ip, Pcbp1, Rasa3, RT1-DMa, Hnrnpa1, Fhl1, Eef1b2, Rps5, Dnajc9, Son, Hspe1, C1qbp, Gadd45a, Sdf4, Tmem256, S100a9, Rpl29, Rnaset2,
Eif5b-ps1, Hmgn1, Cr1l, Stmn1, Klf6, Hmgb2, Dhrs11, Lsm14a, Pan3, Pdia3, Gpnmb, Pnrc2, Slc40a1, Rnf10, Tln1, Selenop, Nxt1, Uqcrc2, Kdelr2, Sub1, Lrrfip1, Snrpel1, Cs, Cdk19, Sod1,
Mrpl53, Fnbp4, Plac8, Ppp2ca, Copa, Pacc1, Rack1, Ogfrl1, Taldo1, H2ax, Cycs, Rac1, Cbfb, Cd74, Tubb4b, Rpl32, Cotl1, Tacc3, LOC685548, Oas1k, Cks2, Prpsap2, Yipf5, Atp5f1c, Rhog,
Qki, Prdx1, Sypl1, Tram1

Down-regulated or lower (296):
Tacr1, Pglyrp1, Slc6a18, Ezh1, Kcna2, Ube2r2, Lcn2, Rpl6, Git2, Use1, Dpf1, Adra1b, Arhgdib, Tnfsf12, Arrb2, Cirsr, Glod5, Ube2b, Map2k5, Syk, Rapsn, Mmp9, Dapk1, Pitpna, Rnpep,
Ctbp1, Capn15, Cd37, Btg2, Psmd2, Eif3h, Med1, Kcnn4, Atg101, Copz1, Samm50, Msl2, Cyb561a3, Tnf, Slc2a8, Nptxr, Asns, Prg2, Ubqln4, Sars1, Rhoc, Lamtor4, Cnppd1, Asic3, Akt2,
Grk2, Gripap1, Khk, Flna, Mif, Ghdc, Ddx27, Faap24, Mbd3, Lcp1, Rpl39, Slc7a9, Stx1b, Chst10, Adrb2, Rps6, Thap3, Zfhx4, Mta2, Mob2, Adprs, Furin, Pgap6, Rb1, Tmcc2,
Srsf5, Pklr, Rps3a, Timm13, Anapc2, Lyl1, Gdi2, Rgr, Pcsk7, Ap2m1, Kel, Adam15, Tmem50a, Fech, Slpi, Dusp2, Ypel3, Urod, Dennd4b, Rab4b, Cdc45, Rassf5, Plcl2, S100a4, Pecr,
B3GNT1, Hbs1l, Pik3cd, Lsm8, Icam2, Cabin1, Stat2, Csde1, Ifrd2, Fn3k, Numa1, Gpsm3, Mxd3, Fbxo7, Tubb5, Mvk, Cops4, Mavs, Popdc2, Cdr2, Nrbp1, Rab24, Arl5c, Gpcpd1, Cd320,
Mmp14, St3gal5, Guk1, Polr1h, Ptpn7, Katnbl1, Cln6, Ip6k1, Anapc11, Limd2, Ptpn6, Mgat3, Mpp1, Bola3, Sp140, LOC120102456, Abcb6, Nsun2, Luc7l2, Pkib, Sert1, Haus4, Ifit1, Anapc15, Dalrd3,
Foxa3, Pgls, Cd53, Nme1, Tnip1, Mkrn1, Gypc, Fem1b, Ypel4, Sertad1, Phb2, Exoc3l4, Rpl12, Rexo2, Bpgm, Setd1a, Med25, Pip4k2a, Banf1, Odc1, Lamp1, Polr2i, Acly, Mag, Psmb3,
Tcf19, Cib1, Psmd13, Ankrd10, Rsad2, Scn4a, Septin1, Gss, Alad, Atp6v0b, Cyb5a, Smad5, Bap1, Pcyt1a, Gsta2, Pld2, Ndufa3, Adora3, Itpa, Slc7a7, Mvd, Isca1, Smox, Nedd4l, Phospho1,
Puf60, Ebf1, Cnp, Orm1, Bnip3l, Churc1, Smco4, Supt16h, Serpina3m, H2az2, Rec114, Tor1aip1, Vps51, Inhbe, Kifc1, Mrps5, Abtb1, Psmc4, Dennd5a, Ing4, Klc1, Trak2, Ncoa3, Hrg, Usp3,
Gldc, Ppp4r3a, Slc16a1, Rai14, Hk1, Nudt16l1, Tcp11l2, Cmtm7, Ptp4a3, Gda, Creg1, Src, Alox15, Atp5mc1, Rab29, Fbxl3, Cdca8, Eef1e1, Hemgn, Rps15, Rnps1, Fancd2, Baat, Lsp1, Dhrs1,
Bloc1s2, Slc4a1, Thpol1, Zdhhc16, Ctdsp1, Ubl4a, Rfc1, Vps25, Igfbp5, Vps4a, Pts, Sae1, Atp1a2, Nlgn2, Arrdc1, Brpf1, Chd3, Trappc1, Calm3, Tmem134, Ppm1f, Psme2, Prf1, Cdc25b, Hmga2,
Atosb, Prdx2, Spc24, Akap17a, Prph, Cbx5, Bach1, Mpst, Gnb1, Stmp1, Hal, Arl4a, Itm2c, Mrpl28, Deaf1, Ucp2, Xpo7, Ncaph2, Cdipt, Lrba, Atg4b
